Gene set: BIN1
Species: Homo sapiens
Database: Harmonizome dataset LINCS L1000 CMAP CRISPR Knockout Consensus Signatures
Description: bridging integrator 1. This gene encodes several isoforms of a nucleocytoplasmic adaptor protein, one of which was initially identified as a MYC-interacting protein with features of a tumor suppressor. Isoforms that are expressed in the central nervous system may be involved in synaptic vesicle endocytosis and may interact with dynamin, synaptojanin, endophilin, and clathrin. Isoforms that are expressed in muscle and ubiquitously expressed isoforms localize to the cytoplasm and nucleus and activate a caspase-independent apoptotic process. Studies in mouse suggest that this gene plays an important role in cardiac muscle development. Alternate splicing of the gene results in ten transcript variants encoding different isoforms. Aberrant splice variants expressed in tumor cell lines have also been described. [provided by RefSeq, Sep 2011] (NCBI Entrez Gene Database, 274)
Link: https://ncbi.nlm.nih.gov/gene/274
Set type: gene perturbation
Association: gene-gene associations by differential expression of gene A following perturbation of gene B
Measurement: gene expression by L1000 assay

Increased expression (249):
ADIRF, NTRK2, CXCL12, CRABP1, TMT1A, ID1, EDN3, SPARC, HERPUD1, ZNF652, MAGEA3, XPO7, TFPI, PDE4B, HEY1, SLC6A8, ALCAM, TSPAN7, DNASE1L3, GPA33, JCHAIN, PRPS2, NRN1, CASP2, SLC26A3,
PDE2A, KRT5, CXCL14, TENT5C, KRT20, PCLO, NTS, NETO2, CHN1, EIF5A, BTG3, FGFR3, SLC26A2, RBBP4, GOLGA8A, ADAT1, LY75, HLA-DOB, TBL1XR1, MT1E, MT1G, MS4A1, RBM3, MT1F, CCNF,
HSPB1, S100A7, ID3, PTGS2, SLC16A1, GUSBP3, TBX3, CLIC2, PRKD3, DUT, NNMT, CPA3, SYT1, PRIM1, ARNT2, DMBT1, ADAMDEC1, DCXR, METRN, HPGD, FGF13, AQP1, DAXX, SLC25A37, ADD3,
FCRL2, STOM, ALDH5A1, DMAC2L, GPM6B, CLDN8, TFF3, PLPBP, CLCA4, DHRS11, EIF2S3, ZNF721, TRMT2B, IKBKE, BCL11A, MS4A12, HELLS, HCRT, RPA3, PTPRN2, RFC5, CA4, MT1X, P2RX5, SEMA6A,
ADH5, CXCL6, CLCA1, ENPP2, ERLIN2, ARL6IP1, MME, SPRR1B, MAN1A1, TMEM106B, CSTA, MAP2K6, CD40, LDB2, CD96, EDNRB, TRIM29, UQCRC2, SPARCL1, TMEM50B, NUCKS1, SFRP1, TSPAN13, OLFM1, SFN,
C1orf115, CCL19, CEACAM7, UNG, HMMR, PON2, LITAF, MAB21L2, ABCG2, CXCL13, CCL21, IMPDH2, RARRES1, SERPINA1, PARM1, NAAA, MT1H, KRT6A, NANOG, MUC2, GLTP, RCAN1, S100A2, DSG3, NUP37,
FXYD3, COMMD8, WDR76, PRKACB, CHP2, CES3, C8orf33, A2M, HNRNPL, PRRX1, CDKAL1, PBK, LZTFL1, PRR5L, ATRAID, NAP1L1, TAF9B, SCD5, TYRP1, OAZ2, AMZ2, IL13RA2, SH2B2, GET1, PBX1,
CYP2B6, LRRC19, MRPL40, GNG4, FGFR1, STK17A, SLC15A2, SLC35A3, EGLN3, PLS3, PRR11, FABP4, DEFA5, CCNB1, SDC1, HOXC6, CENPX, TP63, ADCY3, KCNJ2, XPNPEP1, HGSNAT, SELENOP, NR3C2, OPHN1,
FRZB, ACSL5, ZG16, PLPP1, EPRS1, ACP5, GRIA2, CETN2, FKBP4, CCNE2, NME4, OIP5, FABP1, SKIC8, MRTFB, DLK1, PHC3, PAQR3, MSX1, FZD6, DDHD2, ALDOC, NPIPB3, C7, FGFR2,
KIF14, SDC2, OLFM4, AKR7A2, BRCA1, NEK2, KIF18A, CD200, CCL18, CBX7, MAT2B, TPBG, MAGT1, LARS1, SI, EOGT, ABHD10, ZNF160, SHCBP1, WFDC1, CTNNB1, PHC1, SCGB1A1, HEPH

Decreased expression (249):
LCN2, PLBD1, PLAAT3, CHAC1, ADO, G0S2, HSPA1A, KLK11, SERPINB2, ITGAM, ANXA3, SERPINB8, LTF, CRYAB, MX1, AGT, CRISP3, MBL2, STK38, CNPY3, CX3CR1, ITGB2, CFB, ALDH2, AMOTL2,
NIBAN1, IL1RN, NXN, IFITM3, CD14, AMDHD2, LYPD1, S100A12, TACSTD2, MXRA5, PXDN, SFRP4, IFI44L, IFIT1, ALOX5AP, NAMPT, CD55, AZGP1, SLPI, SLC12A8, MYO6, USP47, ANKRD11, STC2, PTP4A3,
COL9A2, RHOD, EGR2, TSPAN8, ACTN1, IFITM2, SEMA4D, ME1, S100A11, TYMP, PGGHG, GATA6, REC8, FCN1, CDA, PPP1R15A, SKIC2, TRIP6, C5AR1, MLPH, CKM, AKR1C2, COL16A1, CTSV, GAB2,
THBS4, CLIP2, ERBB3, DAPK1, PIEZO2, AAMDC, KLK10, FCER1G, IFRD1, LRIG1, SLC7A5, HSPA6, MVP, HBD, IRS2, TUBA4A, FLRT3, TNFSF4, FGG, TM4SF1, LGALS8, AHNAK2, ASNS, KANK1, TACC2,
CYP1B1, PERP, MYC, RPS4Y1, GPX3, HK1, BRD4, IFITM1, UBR4, CHI3L1, S100A8, MBNL2, SOX9, CD9, EFEMP1, TES, ALDH1A3, GRK2, JAK1, ARID4A, TARS1, RAB5IF, EPS8L2, LGALS3BP, LRRC8D,
BPI, ELOVL5, SEMA3B, IRS1, ZIC1, CLCN4, TBC1D8, FRS2, WASL, SYNJ2, EIF4G3, BIN1, CILP, NPC1, HPN, FPGS, SYNE3, NUDT9, YME1L1, PEG10, ELN, GADD45A, NCF1C, ARAP1, IFI30,
EGR1, TGFB3, CSNK1E, CALCA, CHD7, DCN, KIF5B, HPSE, SMAD7, UCHL1, CDR2L, ISG15, TLR7, MNDA, KLC1, EPB41L3, S100A9, TIPARP, TGFB1, ABCC10, EVI5, GBP1, LIF, ALDH3A2, ASAP3,
H2AZ2, LRRC15, IFI6, AZU1, BST2, STK38L, MYRF, CREB1, DSP, MAPKBP1, ACADVL, NAV3, DDIT3, PRSS23, TPD52L2, CEACAM8, CXCL11, POLR2L, PKP2, MYOF, DNAJB2, CTSZ, C3AR1, IRF7, MYH9,
TLN1, CLC, DEFA4, RTN2, WASHC4, HMOX1, SC5D, CTSD, ALDH3B1, YARS1, TTC39A, ALAS1, CLSTN2, RORA, MET, STK26, ZFP36, AEBP1, VLDLR, PTK2B, EPHA2, S100P, ERBB4, TFF2, IGF2R,
CTNS, NVL, KLK5, SENP6, NADK, NEU1, COPB2, UQCRFS1, PSEN1, SLC12A7, PRG2, COL5A1, NFE2, SLC25A36, UBE2L6, TXNRD1, CLTB, ZDHHC11, KDM6B, TM7SF2, AKAP9, SQSTM1, TPD52L1, RUNX1
